Set: BRD-A05883068
Species: Homo sapiens
Database: Harmonizome dataset LINCS L1000 CMAP Chemical Perturbation Consensus Signatures
Set type: small molecule perturbation
Association: gene-small molecule associations by differential expression of gene following small molecule perturbation
Measurement: gene expression by L1000 assay

Increased expression (126):
DOCK1, HTRA2, CLNS1A, FHL3, ARAP1, TMEM43, NPR2, VIM, SLC2A10, PALLD, CSTB, CRIP1, TM9SF4, MFAP2, TBC1D2, RGL2, FCER2, MAP3K6, TNS2, CAPG, HLA-DPA1, ZHX3, CNIH3, DOCK9, CTNNA1,
ARHGAP12, ZNF334, MED12, ID3, NCOR2, FN1, SLC29A2, EFEMP1, LPXN, METTL25B, ACTR1B, FHOD1, NUP205, PSMB5, BMP1, PPP1R13L, HSPG2, MGAT4B, ANXA2P2, HOXB3, MPV17, RASGRP1, MUC4, MMS19, PLP2,
INPPL1, WIPF1, CIB1, LTBP2, NPAS3, CPLANE1, DLG5, ADCY7, LTA, GSTP1, ZNF750, STX10, RFTN1, FOXD1, BCAR3, FTSJ1, CST1, ZFHX3, IL2RA, CLTA, C3orf18, DUSP10, GMIP, RYK, LRRC61,
ORC2, GALNT7, ODAM, CCL22, MYH10, DLG1, SMAD7, BBS1, PIAS3, PITX1, RGS10, NME4, TENM4, CNN3, PRKAG2, UBL4A, IFT140, CCR7, BEX4, LOX, PRDX3, MRE11, CDHR1, FZD7, RSAD1,
SIX1, MRC2, LRBA, AQP6, EHBP1, ABCC3, PTPRF, DENND2B, ROBO3, BAALC, SORBS2, POSTN, CDK4, RND2, OBSL1, PCOLCE, FAM114A1, CUL4A, PRB4, SUMO3, DTX2, FHL2, KIF1C, RGS1, PPP2CB,
UBL3

Decreased expression (198):
MSRA, ACRV1, AUNIP, GRIN2B, CACNA2D3, NXF3, TENT5C, ADCYAP1, LGMN, IL18RAP, TCP11, FECH, AKIRIN1, ZER1, GLYAT, SLC22A6, AREG, HAO2, TBC1D30, USP2, KPNA2, CADPS2, PARM1, PIPOX, CYRIA,
PTH1R, KCNMB2, SYT1, STIL, SNRK, ZNF165, MYO1F, G6PC1, PGLYRP1, FSCN3, ALB, ACTL7A, SPCS3, PRND, AMPH, HOXD1, UBQLN3, HAGH, RASL11B, SLC7A2, ZNF8, EIF5A2, PCK1, LOC283683, SP4,
PAH, CALCB, NAV3, AKAP3, LARS1, TMEM39A, GPRC5D, CYP4A11, SLC31A1, RMDN3, MACO1, PBLD, REXO5, APOM, KIAA0232, CYP4F2, DGCR5, MED8, IP6K1, AGO4, NAT8B, OR2J2, DKFZP586I1420, YTHDF2, CPT2,
AKAP10, MC4R, MCF2, ADGRA3, BRAP, LIMK2, FCGR3B, ALDH4A1, PGK2, CEACAM8, EIF1, BRDT, SOX3, LDHAL6B, HECW1, RAP2B, ACP3, CSF3, C5orf22, RYR2, FTCD, PRG4, TSPYL2, PTGER4, ACSBG2,
NPHS2, RFPL3, ORC6, ZNF263, HUS1, PPFIA3, EPB42, FMO1, EGR4, RBM22, MIA3, BUD23, BTN1A1, F11R, ZMPSTE24, GNLY, PIK3R3, SLITRK3, INTS6, GYG1, INTS7, TMBIM4, ZFR2, PEX5L, SYCP1,
PRDM1, MS4A3, TIAM2, TNFSF18, TRAPPC8, RNF41, UPK1A, SPAM1, R3HCC1L, TMEM35A, MON1B, RBMXL2, USP46, DNAJC3, XPNPEP2, POLQ, INHBE, VPS4B, ORM1, TXK, ZPBP, PRM1, GDAP2, PDHA2, ARPC2,
CRP, ALDOB, KCNMB4, GLS2, ADGRE3, STXBP5L, AFM, KCNJ4, HAUS3, ZKSCAN4, PRG2, SLC5A12, SLCO4C1, CETN1, SHCBP1, TSNAX, CHCHD7, ARG1, DEGS1, PMFBP1, SPINT3, FBXO5, AKAP7, ZNF264, DNMT3L,
SH3GL2, SLC12A1, REN, NME8, ATXN7L1, GIPC2, SLC16A7, TRAIP, DEFA4, CTAGE1, CEP76, PLEKHO2, SLC25A44, E2F1, CXCL1, DCAF11, POLR3B, CYTH4, CYP4F3, FOXJ3, ENTPD5, IGF1, TAS2R16
